Set: FYB1
Species: Homo sapiens
Database: Enrichr library LINCS L1000 CRISPR KO Consensus Sigs
Set type: genes differentially expressed after knockdown, knockout, mutation or overexpression of the named gene
Resource: https://maayanlab.cloud/sigcom-lincs/#/Download

Up-regulated or higher (244):
DNAJA3, NCOR2, STK39, TNFAIP6, BCL3, RHOB, HMGCS2, SPINK2, KRT17, TCTA, SRC, SPINT2, MAP4K4, TPSB2, TIMELESS, RNPS1, ENPP2, R3HDM2, AOC1, TNFSF10, GLUD1, HMG20B, IGFBP4, CTBP2, COL4A2,
KLF7, KRT14, CDKN2A, DDX21, GJA1, CCP110, TFF2, HEATR1, CARD10, ITGA5, MCF2L, STC2, SPATA20, PTPRE, PLXDC1, ESM1, NOP56, INSR, VWF, ALOX5AP, F13A1, KAZN, EZR, CST3, SPINT1,
KDR, RELB, VCAM1, SERPINB2, GOLM1, ITGA3, TSPO, TSC22D2, MRPS35, CDH5, CPT1A, PCDH17, CA2, TMEM176A, CLTB, SYT17, SMAD1, CENPE, C2CD5, TUFT1, IRF8, SLC12A8, MET, RAI14, PXDN,
TAGLN2, CRIP1, IRS2, KLF4, NDRG1, SLC22A5, TMBIM6, CTSE, RAPGEF5, GPX4, CHI3L2, RNASE1, NNMT, TFF1, TMCC1, PIN1, EFNB2, PDLIM4, LAT2, ATP6AP2, TRIB2, PLVAP, OLFML2A, LMO2, FN1,
RGS16, HNRNPA0, VCL, COG7, JUNB, HSPB8, BMP2, CTNNAL1, UNC13B, TUFM, APLP2, FXYD2, IL1RN, TYMP, DEPP1, PLBD1, FBXW12, MSLN, CAPG, ADCY9, COXFA4L2, ABHD3, GALNT12, CPM, CA12,
YWHAB, PHB2, MYRF, EHD4, FLNB, EPS8, TPSAB1, GSTP1, RPS17, LSM5, PLXND1, PMM2, NEFH, ATF4, ARL6IP1, CDR2L, ATP8B1, GAL, LAMP3, BCAS1, ABCC3, BCAM, HOXB7, RGCC, SIGLEC15,
LONP1, BASP1, MYH9, RIN2, COL4A1, LYZ, TMEM176B, F3, CCL17, NSFL1C, CTSH, SLC38A1, PTK2, ADAMTS5, COL6A3, DPYSL2, MGLL, HGSNAT, BEX1, ADIRF, SKAP2, RASSF2, TBC1D9, CSTA, MLPH,
TCF7, PLEK2, ZNF160, UCHL1, QSOX1, TNFAIP1, RFC5, CYB5A, KRT16, DRAM1, GALNT6, MAN2A1, TAOK3, COL1A1, PGF, HERPUD1, DCHS1, RGS13, PRPF4, VEGFA, TRAPPC3, YWHAH, COX7A1, BIK, TBL1X,
IMPA2, RUFY3, CD14, MMP1, HPCAL1, THBD, HOXC6, TRIB3, STAT6, MYOF, CIT, ATP5MC2, MAST4, CAV2, MAFB, HERC2, SCGN, DHRS2, ZNF91, SLC17A3, CD93, ALCAM, SULT1C2, JUP, TGM2,
KLK11, TACSTD2, ENG, ADGRF5, P3H2, TFF3, SNRPB, HACD3, ICAM2, PHKA2, TNFAIP2, HDAC1, ABLIM1, DNAJB6, KCNK3, GPRC5A, REL, SOX9, FLT1

Down-regulated or lower (247):
ABCB1 ACTG2 ADD3 ADGRG2 ADH1B AIDA AK4 AKAP12 ALB ALDH1A3 ALDH7A1 ANO3 ANOS1 AOX1 APOB APOBEC3G APOD APOH ARL6IP5 ARPP19 ASPN ATP10B ATP1A2 ATP2A2 ATXN1
BAG2 BARD1 BBOX1 BCHE BMPR1A BPHL C1QTNF3 CAP2 CCL20 CCL5 CCND2 CD320 CD48 CD59 CD8A CD96 CDKN1B CEACAM7 CELF2 CETN2 CETN3 CFI CHRDL1 CLC CLCA1
CLIC5 CLU CNN1 COL4A5 COL4A6 CRISP3 CTSC CXADR CXCL11 CXCL12 CXCL14 CYP39A1 CYTL1 DCN DCUN1D4 DCXR DDX3Y DEFA5 DES DIPK1A DMD DMTF1 DPEP1 E2F2 ECPAS
EDN3 EHF EIF1AY ESR1 FABP1 FAM3C FBXO21 FGF13 FHL1 FKBP11 FNDC3A FNDC3B FOXG1 FZD3 FZD7 GAMT GAS1 GCH1 GGH GNAL GNAS GOLGA8A GPM6B GPR161 GPR171
GPR37 GREM1 GZMB HACD1 HBD HMGB3 IARS2 ID4 IFITM1 IFITM3 IFNG IGFBP2 IKBKE IL13RA2 IL27RA IL2RB IL2RG INTS6 IRF4 ITK JAM2 KAT2B KDM5D KLHL23 KLRB1
KRCC1 KYNU L1TD1 LCN2 LIPT1 LPIN1 LRRC17 LTBP1 LTF LYPD1 MAGEA1 MAGEA12 MAGEA3 MAGEA6 MEIS1 MEIS2 MNAT1 MOB4 MOXD1 MSRB2 MUC16 MYH10 MYH11 NAMPT NR2F1
NSDHL NVL OLFM4 OXCT1 OXTR PADI2 PBX1 PCK1 PCP4 PDGFRA PDIA6 PDLIM3 PDZRN3 PERP PHLDA1 PIP5K1B PKIG PLA2G2A PLAAT4 PLN PRF1 PROM1 PRRX1 PSMC2 PSMD6
PTGIS PTPRZ1 QPRT RAB11FIP2 RARRES1 RBM34 RBP1 RBP4 REV3L RGS2 RNF43 ROBO1 RPS4Y1 RTN2 S100A8 S100A9 SATB2 SCD5 SDC3 SELENBP1 SEMA3A SEMA3C SFRP1 SGCE SLC15A2
SLC1A1 SLC26A2 SMPX SNCA SOHLH2 SORBS1 SOX11 SPON1 SPTSSA SRI SRPX SSR1 STK10 STON1 SYNC SYNM TAC1 TAF9B TCFL5 TENT5C TF TFDP1 TGFBR3 TMEM231 TMEM255A
TMEM47 TMEM50B TNFRSF17 TPM2 TRIM14 TRPS1 TUSC3 TXNDC9 TXNIP UGP2 USP6NL USP9Y VBP1 VDAC1 VPS54 VTCN1 WDR26 WIPI1 WT1 XPO7 YPEL5 ZIC1
